BRD-A58924247_2-[(chloroacetyl)(4-methoxyphenyl)amino]-N-cyclohexyl-2-pyridin-3-ylacetamide_PC3_24.0_h_10.0_um
Homo sapiens, Harmonizome dataset LINCS L1000 CMAP Signatures of Differentially Expressed Genes for Small Molecules

Set type: small molecule perturbation
Association: gene-small molecule associations by differential expression of gene following small molecule perturbation
Measurement: gene expression by L1000 assay

Increased expression (28):
- 1060P11.3
- BEX4 (brain expressed X-linked 4)
- BMP7 (bone morphogenetic protein 7)
- CADM1 (cell adhesion molecule 1)
- CBS (cystathionine beta-synthase)
- CERK (ceramide kinase)
- CRISP3 (cysteine rich secretory protein 3)
- DDIT4 (DNA damage inducible transcript 4)
- ENPP1 (ectonucleotide pyrophosphatase/phosphodiesterase 1)
- FGG (fibrinogen gamma chain)
- GAGE3
- HMOX1 (heme oxygenase 1)
- LRRC15 (leucine rich repeat containing 15)
- MTSS1 (MTSS I-BAR domain containing 1)
- NCOA3 (nuclear receptor coactivator 3)
- PBX3 (PBX homeobox 3)
- PIR (pirin)
- RUBCNL (rubicon like autophagy enhancer)
- SERINC5 (serine incorporator 5)
- SERPINA1 (serpin family A member 1)
- SIK3 (SIK family kinase 3)
- SLC7A11 (solute carrier family 7 member 11)
- SQSTM1 (sequestosome 1)
- STC1 (stanniocalcin 1)
- STK10 (serine/threonine kinase 10)
- TENT5A (terminal nucleotidyltransferase 5A)
- TYMP (thymidine phosphorylase)
- UCHL1 (ubiquitin C-terminal hydrolase L1)

Decreased expression (101):
- SERPINE1 (serpin family E member 1)
- COX11 (cytochrome c oxidase copper chaperone COX11)
- PXMP2 (peroxisomal membrane protein 2)
- FABP5 (fatty acid binding protein 5)
- LSM5 (LSM5 homolog, U6 small nuclear RNA and mRNA degradation associated)
- RARRES1 (retinoic acid receptor responder 1)
- DDB2 (damage specific DNA binding protein 2)
- CAV2 (caveolin 2)
- C1QBP (complement C1q binding protein)
- CALD1 (caldesmon 1)
- UBE2C (ubiquitin conjugating enzyme E2 C)
- EPHB4 (EPH receptor B4)
- AMD1 (adenosylmethionine decarboxylase 1)
- TSPAN4 (tetraspanin 4)
- CCDC85B (coiled-coil domain containing 85B)
- MLPH (melanophilin)
- CDK1 (cyclin dependent kinase 1)
- CDK4 (cyclin dependent kinase 4)
- TARP (TCR gamma alternate reading frame protein)
- NDUFA5 (NADH:ubiquinone oxidoreductase subunit A5)
- KRT7 (keratin 7)
- ADIRF (adipogenesis regulatory factor)
- TRIP6 (thyroid hormone receptor interactor 6)
- PLK1 (polo like kinase 1)
- CDC25B (cell division cycle 25B)
- CCNG1 (cyclin G1)
- SERPINE2 (serpin family E member 2)
- WWTR1 (WW domain containing transcription regulator 1)
- CDKN3 (cyclin dependent kinase inhibitor 3)
- CBX3 (chromobox 3)
- DPYSL2 (dihydropyrimidinase like 2)
- FSTL1 (follistatin like 1)
- ALDH1A3 (aldehyde dehydrogenase 1 family member A3)
- ELK3 (ETS transcription factor ELK3)
- LIPA (lipase A, lysosomal acid type)
- HLTF (helicase like transcription factor)
- USP22 (ubiquitin specific peptidase 22)
- HOPX (HOP homeobox)
- LGALS3BP (galectin 3 binding protein)
- G0S2 (G0/G1 switch 2)
- DLGAP5 (DLG associated protein 5)
- STEAP1 (STEAP family member 1)
- CILP (cartilage intermediate layer protein)
- NFIB (nuclear factor I B)
- MRPS30 (mitochondrial ribosomal protein S30)
- SOX4 (SRY-box transcription factor 4)
- SPARC (secreted protein acidic and cysteine rich)
- GPX1 (glutathione peroxidase 1)
- NPY (neuropeptide Y)
- IGFBP7 (insulin like growth factor binding protein 7)
- CRYBG1 (crystallin beta-gamma domain containing 1)
- AMIGO2 (adhesion molecule with Ig like domain 2)
- RRP1B (ribosomal RNA processing 1B)
- PCLAF (PCNA clamp associated factor)
- PSMB8 (proteasome 20S subunit beta 8)
- IFT57 (intraflagellar transport 57)
- MAD2L1 (mitotic arrest deficient 2 like 1)
- RPS11 (ribosomal protein S11)
- AHNAK2 (AHNAK nucleoprotein 2)
- CANT1 (calcium activated nucleotidase 1)
- LOXL1 (lysyl oxidase like 1)
- RIN2 (Ras and Rab interactor 2)
- DLD (dihydrolipoamide dehydrogenase)
- EFEMP1 (EGF-like fibulin extracellular matrix protein 1)
- MDFIC (MyoD family inhibitor domain containing)
- CTNNAL1 (catenin alpha like 1)
- BAD (BCL2 associated agonist of cell death)
- CRYZ (crystallin zeta)
- RGS13 (regulator of G protein signaling 13)
- SGK1 (serum/glucocorticoid regulated kinase 1)
- POLE2 (DNA polymerase epsilon 2, accessory subunit)
- STOM (stomatin)
- TYMS (thymidylate synthetase)
- CXCL1 (C-X-C motif chemokine ligand 1)
- LGALS1 (galectin 1)
- STK39 (serine/threonine kinase 39)
- SPDEF (SAM pointed domain containing ETS transcription factor)
- TGM2 (transglutaminase 2)
- CCND1 (cyclin D1)
- HOXA10 (homeobox A10)
- CD320 (CD320 molecule)
- LMO2 (LIM domain only 2)
- PLS1 (plastin 1)
- RGS2 (regulator of G protein signaling 2)
- DCPH1 (damage control phosphatase 1)
- ANXA1 (annexin A1)
- NRP1 (neuropilin 1)
- LAMC2 (laminin subunit gamma 2)
- CAV1 (caveolin 1)
- TOP2A (DNA topoisomerase II alpha)
- IL1B (interleukin 1 beta)
- FHL1 (four and a half LIM domains 1)
- PBK (PDZ binding kinase)
- TSPAN8 (tetraspanin 8)
- LAMB1 (laminin subunit beta 1)
- CENPA (centromere protein A)
- MARCKSL1 (MARCKS like 1)
- MCM6 (minichromosome maintenance complex component 6)
- SLC25A46 (solute carrier family 25 member 46)
- ARHGAP29 (Rho GTPase activating protein 29)
- PLTP (phospholipid transfer protein)
